Organism: Homo sapiens
Source: Harmonizome dataset Tahoe Therapeutics Tahoe 100M Perturbation Atlas
Set type: drug perturbation
Association: gene-drug perturbation associations by differential expression of gene following drug perturbation
Measurement: gene expression by RNA-seq

Increased expression (100):
- TSC22D2 (TSC22 domain family member 2)
- POTEF (POTE ankyrin domain family member F)
- HDAC9 (histone deacetylase 9)
- YES1 (YES proto-oncogene 1, Src family tyrosine kinase)
- PPP1R12A (protein phosphatase 1 regulatory subunit 12A)
- EEF1A1 (eukaryotic translation elongation factor 1 alpha 1)
- PABPC1 (poly(A) binding protein cytoplasmic 1)
- TMSB4X (thymosin beta 4 X-linked)
- QKI (QKI, KH domain containing RNA binding)
- NAMPT (nicotinamide phosphoribosyltransferase)
- SEMA3A (semaphorin 3A)
- CCN2 (cellular communication network factor 2)
- EPB41L2 (erythrocyte membrane protein band 4.1 like 2)
- RPS6 (ribosomal protein S6)
- DDX5 (DEAD-box helicase 5)
- MB21D2 (Mab-21 domain containing 2)
- MTF2 (metal response element binding transcription factor 2)
- EIF3A (eukaryotic translation initiation factor 3 subunit A)
- YWHAE (tyrosine 3-monooxygenase/tryptophan 5-monooxygenase activation protein epsilon)
- BAZ2A (bromodomain adjacent to zinc finger domain 2A)
- KPNB1 (karyopherin subunit beta 1)
- MTMR3 (myotubularin related protein 3)
- HEY1 (hes related family bHLH transcription factor with YRPW motif 1)
- ITGB1 (integrin subunit beta 1)
- MACF1 (microtubule actin crosslinking factor 1)
- ZFR (zinc finger RNA binding protein)
- CELF2 (CUGBP Elav-like family member 2)
- TBC1D12 (TBC1 domain family member 12)
- ANXA1 (annexin A1)
- SMC3 (structural maintenance of chromosomes 3)
- HNRNPD (heterogeneous nuclear ribonucleoprotein D)
- ZNF217 (zinc finger protein 217)
- GRB2 (growth factor receptor bound protein 2)
- TMED9 (transmembrane p24 trafficking protein 9)
- DST (dystonin)
- FERMT2 (FERM domain containing kindlin 2)
- FBXO11 (F-box protein 11)
- FUBP1 (far upstream element binding protein 1)
- TBL1XR1 (TBL1X/Y related 1)
- PRAG1 (PEAK1 related, kinase-activating pseudokinase 1)
- CAPZA2 (capping actin protein of muscle Z-line subunit alpha 2)
- HNRNPA2B1 (heterogeneous nuclear ribonucleoprotein A2/B1)
- ACSL3 (acyl-CoA synthetase long chain family member 3)
- REV3L (REV3 like, DNA directed polymerase zeta catalytic subunit)
- CECR2 (CECR2 histone acetyl-lysine reader)
- RBM25 (RNA binding motif protein 25)
- POU3F2 (POU class 3 homeobox 2)
- MT2A (metallothionein 2A)
- KIF20B (kinesin family member 20B)
- PNN (pinin, desmosome associated protein)
- G2E3 (G2/M-phase specific E3 ubiquitin protein ligase)
- COASY (Coenzyme A synthase)
- CCNA2 (cyclin A2)
- PDS5B (PDS5 cohesin associated factor B)
- PDGFC (platelet derived growth factor C)
- LUC7L2 (LUC7 like 2, pre-mRNA splicing factor)
- SIK3 (SIK family kinase 3)
- BRD2 (bromodomain containing 2)
- RPL28 (ribosomal protein L28)
- KLHDC10 (kelch domain containing 10)
- NDUFS5 (NADH:ubiquinone oxidoreductase subunit S5)
- EIF4G1 (eukaryotic translation initiation factor 4 gamma 1)
- GOLGA4 (golgin A4)
- COTL1 (coactosin like F-actin binding protein 1)
- RB1CC1 (RB1 inducible coiled-coil 1)
- BCLAF1 (BCL2 associated transcription factor 1)
- RPL7 (ribosomal protein L7)
- TLK2 (tousled like kinase 2)
- SSU72 (SSU72 homolog, RNA polymerase II CTD phosphatase)
- DHX15 (DEAH-box helicase 15)
- XPR1 (xenotropic and polytropic retrovirus receptor 1)
- CALR (calreticulin)
- TCERG1 (transcription elongation regulator 1)
- SRRM1 (serine and arginine repetitive matrix 1)
- GOLPH3 (golgi phosphoprotein 3)
- ANKRD1 (ankyrin repeat domain 1)
- ACTG1 (actin gamma 1)
- DEK (DEK proto-oncogene)
- RLF (RLF zinc finger)
- NF2 (NF2, moesin-ezrin-radixin like (MERLIN) tumor suppressor)
- DSEL (dermatan sulfate epimerase like)
- BZW1 (basic leucine zipper and W2 domains 1)
- LARP4 (La ribonucleoprotein 4)
- PPM1B (protein phosphatase, Mg2+/Mn2+ dependent 1B)
- U2AF2 (U2 small nuclear RNA auxiliary factor 2)
- RPL21 (ribosomal protein L21)
- AAK1 (AP2 associated kinase 1)
- USP25 (ubiquitin specific peptidase 25)
- WDR3 (WD repeat domain 3)
- NFKBIA (NFKB inhibitor alpha)
- LRRFIP2 (LRR binding FLII interacting protein 2)
- MATR3 (matrin 3)
- BTAF1 (B-TFIID TATA-box binding protein associated factor 1)
- ROCK1 (Rho associated coiled-coil containing protein kinase 1)
- TMEM64 (transmembrane protein 64)
- PRP4K (pre-mRNA processing factor kinase PRP4K)
- NCAPG (non-SMC condensin I complex subunit G)
- TMX3 (thioredoxin related transmembrane protein 3)
- CCT4 (chaperonin containing TCP1 subunit 4)
- SPNS1 (SPNS lysolipid transporter 1, lysophospholipid)

Decreased expression (100):
IMMP2L, ERBB4, CADM2, TMSB10, CTNNA2, VIM, PCLO, HSP90AB1, CDH10, GPC3, CDH6, COL11A1, ADGRL2, PCDH9, GAPDH, ITGAV, COL5A2, UBC, ROBO1, RBMS3, HSPA5, RPS27A, AHNAK, ENO1, RALGAPA1,
ADGRV1, SET, PGK1, RPL23, ANK2, LRRC4C, S100A10, WSB1, BMPR1A, PHIP, COL1A2, PLPP1, ADGRL3, NHSL1, ARHGAP15, CTNNA3, COL3A1, PCDH7, SLIT2, ARL6IP1, RPL12, PBX3, NPAS3, RAD51B, FOXP2,
HSP90B1, SMYD3, PRKDC, NPM1, NIPBL, HS6ST2, PRELID2, HCN1, DSCAM, RPLP1, GALNTL6, GULP1, APP, MEIS2, USP9X, PARD3B, PHF21A, ARB2A, TOP2A, PDIA4, ANKRD12, MYL6, FNDC3B, MED13L, IQGAP1,
NCAM2, RPL31, RPS8, LDHA, RAI1, CACNA2D1, TAS2R14, CALU, PTGES3, ATXN2, SPDYA, BACH2, HECTD1, WWC2, SLC30A8, SIPA1L1, LOC112694756, IGF2BP3, PROS1, HS3ST5, SIPA1L3, CELF1, CSMD3, THOC2, PTMA

Set: Eplerenone_NCI-H661
Eplerenone perturbation in NCI-H661 cell line (Tahoe Therapeutics)
